# AP1B1

Organism: Homo sapiens
Source: Harmonizome dataset CM4AI KOLF21J CRISPRi Gene Perturbation Atlas
Set type: gene perturbation
Association: gene-gene perturbation associations by differential expression of gene A following perturbation of gene B
Measurement: gene expression by RNA-seq

adaptor-related protein complex 1, beta 1 subunit. Adaptor protein complex 1 is found at the cytoplasmic face of coated vesicles located at the Golgi complex, where it mediates both the recruitment of clathrin to the membrane and the recognition of sorting signals within the cytosolic tails of transmembrane receptors. This complex is a heterotetramer composed of two large, one medium, and one small adaptin subunit. The protein encoded by this gene serves as one of the large subunits of this complex and is a member of the adaptin protein family. This gene is a candidate meningioma gene. Alternative splicing results in multiple transcript variants. [provided by RefSeq, Oct 2009] (NCBI Entrez Gene Database, 162)

Increased expression (220):
NLRP2, COL7A1, POPDC2, ABTB1, AGT, ENTPD2, C11orf96, EGR2, C20orf144, MDGA1, ABCC9, TNFRSF13B, ICAM4, CYP27B1, CLCN1, SP5, EPN3, SFTPD, POU3F2, TNFSF13, CASS4, ZGLP1, PNLIPRP2, TTLL13, FBXO15,
OPTC, ODAD1, TSPAN8, SYNGR4, ALX1, KLK6, HEATR9, GFI1, ALPG, ARSF, GPR21, OR52A5, MUSK, SCNN1G, IL22RA1, LRG1, GRXCR2, SIRPB1, CSTL1, DRP2, S100A1, EPCIP, IRX4, ZC2HC1B, SLC10A5,
ANKRD2, H2BK1, UBE2NL, RAMACL, MPL, ATOH1, CCR4, GMNC, CFAP276, KIF2B, RPL3L, ACTG2, MS4A4E, MYEOV, GDF10, ESR1, TCERG1L, NR0B1, OR2D3, GDF9, LGSN, CSAG2, SRGN, ACSL1, OSTN,
IMPG2, IMPG1, GPR37L1, ELFN2, TLR6, SIM2, NPAP1, SLC5A7, ASB15, ANGPTL8, VSIR, ENPP6, MS4A6E, KLHL34, NRN1, LIPF, ARX, IRF4, ITK, NXPE2, YIPF7, AMBP, LRTM3, OXER1, OAZ3,
TBX1, UTS2B, SHOX2, OCM, GNA15, CCDC154, IL17REL, CPA4, SMIM17, DES, P2RX7, HIGD2B, ANKRD62, TESPA1, CATIP, RNF112, CLEC4D, FATE1, CLEC4F, HUS1B, APBB1IP, HSD17B13, AGXT2, EVPLL, KCNN4,
KISS1, C8orf89, LCNL1, KCNA6, PSG8, DMTN, CEACAM20, ADCY4, PPP1R3A, SLCO1C1, XCR1, IL26, ALLC, OR13A1, FCER1G, SLC36A2, IFITM10, OR52N2, GPR179, ITPKA, FAIM2, SLC7A4, LRRC74A, EPO, DCT,
CARD9, MMP3, CD160, CPZ, RPS6, CNNM1, ENKD1, CCNP, JSRP1, AOAH, OAF, DNAAF8, ITGB1BP2, GPC2, LRIG1, EBF3, RPN2, SLC39A11, HDAC11, TTK, PNKP, ISM2, ABRAXAS1, ANPEP, DNAH8,
PCDHGB4, UBE2Q2, ZNF316, TSEN15, CILP2, P2RX2, RACGAP1, NAB2, ZNF100, TRIQK, CEP85, NDUFB4, CDKAL1, ANXA7, TSPYL5, VSNL1, E2F6, SUGP2, GOLGA8A, DNM3, NDRG3, GTSE1, RTN4, UBQLN4, KANTR,
WNK2, PEX2, SYNE4, TMEM181, COPS8, WWP1, PSMD4, TOR4A, ADGRL3, SLC38A4, PRIMA1, CISD3, PDE4D, TYW1B, HAUS1, OSBPL1A, SBK1, GDAP2, RIPK2, DCAF7

Decreased expression (131):
UFSP1, SYNDIG1L, TTYH2, RASSF6, TCL1A, ASB14, OR2A42, EBI3, NRG2, TENT5C, PCDHA13, EFCAB9, GCOM1, CXCL2, MANSC4, NUDT18, THSD1, IFI16, RNASE1, GGN, ADAM29, TMEM61, CCNB3, EXOC3L4, ADAM12,
PTPRQ, MMAA, MOS, AGA-DT, DND1, LOX, NDRG1, SIX1, ALOX15, CX3CL1, CDK20, TMEM176B, BTLA, FAM209A, RASD2, TTPAL, GABRE, CYB561D1, C6orf120, ARMH3, FREM1, TMEM242, AMFR, BZW2, PPIE,
CDS1, ZNF236, ZNF625, DDIT4L, FBLN1, APH1B, SLC16A13, ZFP28, ANGPT4, ARHGEF37, RNF25, ZNF284, PPARG, FMO1, H2BC26, PLPPR4, TIE1, PLAC8, SMPDL3A, FKBP6, VDR, GCNA, MAK, JUNB, DOC2B,
CD37, COL6A3, ARSL, SPTLC1, TMEM250, PDE6B, KLRG2, ANKRD9, SOD3, VILL, SEMA3G, FRMD1, ZCCHC18, TAS2R30, ATG13, ACAT1, PLEKHH3, CHD7, SVEP1, ZNF426, BTN3A2, USP35, PACRGL, CPEB1, ZNF587B,
NAXE, DNPH1, ITPKC, BOP1, CIAO2A, ADCY2, AKR1A1, ARHGEF40, MFSD6, IRAK2, GPX1, B3GALT4, IL17RC, NUDT7, ZNF28, SUGT1, INPPL1, LRRC51, CFD, CCDC150, RPS27, NDST1, PABIR2, ATP11B, ATG5,
FILIP1, ERCC3, TOP2A, FAM32A, AP1B1, KLF3
